BRD-K42918627_GSK-2126458_HS578T_24_h_0.04_um
Homo sapiens, Harmonizome dataset LINCS L1000 CMAP Signatures of Differentially Expressed Genes for Small Molecules

Set type: small molecule perturbation
Association: gene-small molecule associations by differential expression of gene following small molecule perturbation
Measurement: gene expression by L1000 assay

Increased expression (110):
- CXADR (CXADR cell adhesion molecule)
- KLF5 (KLF transcription factor 5)
- CDKN1A (cyclin dependent kinase inhibitor 1A)
- IGBP1 (immunoglobulin binding protein 1)
- GNLY (granulysin)
- KIZ (kizuna centrosomal protein)
- IFITM1 (interferon induced transmembrane protein 1)
- CEACAM6 (CEA cell adhesion molecule 6)
- PDGFRA (platelet derived growth factor receptor alpha)
- SOX9 (SRY-box transcription factor 9)
- LEFTY1 (left-right determination factor 1)
- NPDC1 (neural proliferation, differentiation and control 1)
- CD302 (CD302 molecule)
- SOX4 (SRY-box transcription factor 4)
- ITGBL1 (integrin subunit beta like 1)
- FOXO1 (forkhead box O1)
- DDX3Y (DEAD-box helicase 3 Y-linked)
- H2AC6 (H2A clustered histone 6)
- P4HTM (prolyl 4-hydroxylase, transmembrane)
- 1060P11.3
- ANKRD36B (ankyrin repeat domain 36B)
- FOXO4 (forkhead box O4)
- CSNK2A2 (casein kinase 2 alpha 2)
- OFD1 (OFD1 centriole and centriolar satellite protein)
- ZNF292 (zinc finger protein 292)
- ENC1 (ectodermal-neural cortex 1)
- FAM8A1 (family with sequence similarity 8 member A1)
- JAG1 (jagged canonical Notch ligand 1)
- ARID5B (AT-rich interaction domain 5B)
- KLF4 (KLF transcription factor 4)
- NOP53 (NOP53 ribosome biogenesis factor)
- VNN1 (vanin 1)
- ADIRF (adipogenesis regulatory factor)
- CLEC2B (C-type lectin domain family 2 member B)
- FNBP1 (formin binding protein 1)
- CCN2 (cellular communication network factor 2)
- MAN2A1 (mannosidase alpha class 2A member 1)
- SULF1 (sulfatase 1)
- AKAP9 (A-kinase anchoring protein 9)
- SH3BGRL (SH3 domain binding glutamate rich protein like)
- GSE1 (Gse1 coiled-coil protein)
- SEMA3C (semaphorin 3C)
- ASPN (asporin)
- ANK3 (ankyrin 3)
- GRN (granulin precursor)
- N4BP2L1 (NEDD4 binding protein 2 like 1)
- FOSB (FosB proto-oncogene, AP-1 transcription factor subunit)
- ID4 (inhibitor of DNA binding 4)
- RPL31 (ribosomal protein L31)
- EIF2S3 (eukaryotic translation initiation factor 2 subunit gamma)
- YPEL5 (yippee like 5)
- WDR13 (WD repeat domain 13)
- RNASE1 (ribonuclease A family member 1, pancreatic)
- FAM13A (family with sequence similarity 13 member A)
- SLC25A6 (solute carrier family 25 member 6)
- CAMLG (calcium modulating ligand)
- ZNF277 (zinc finger protein 277)
- KRT23 (keratin 23)
- SNHG32 (small nucleolar RNA host gene 32)
- F2RL1 (F2R like trypsin receptor 1)
- PSMF1 (proteasome inhibitor subunit 1)
- HSD17B2 (hydroxysteroid 17-beta dehydrogenase 2)
- RGCC (regulator of cell cycle)
- GABRP (gamma-aminobutyric acid type A receptor subunit pi)
- TFAP2A (transcription factor AP-2 alpha)
- HBP1 (HMG-box transcription factor 1)
- GLG1 (golgi glycoprotein 1)
- SAT1 (spermidine/spermine N1-acetyltransferase 1)
- CRABP1 (cellular retinoic acid binding protein 1)
- F2R (coagulation factor II thrombin receptor)
- H2AC25 (H2A clustered histone 25)
- DEPP1 (DEPP autophagy regulator 1)
- TOMM20 (translocase of outer mitochondrial membrane 20)
- SELENOP (selenoprotein P)
- LTA4H (leukotriene A4 hydrolase)
- IDS (iduronate 2-sulfatase)
- H3-3B (H3.3 histone B)
- HECA (HECA ribonucleoprotein granule regulator)
- MXRA7 (matrix remodeling associated 7)
- NPIPB3 (nuclear pore complex interacting protein family member B3)
- ARG1 (arginase 1)
- VCAN (versican)
- EIF3G (eukaryotic translation initiation factor 3 subunit G)
- PERP (p53 apoptosis effector related to PMP22)
- TCF7L2 (transcription factor 7 like 2)
- TTC3 (tetratricopeptide repeat domain 3)
- CDK19 (cyclin dependent kinase 19)
- SOD2 (superoxide dismutase 2)
- NT5E (5'-nucleotidase ecto)
- DKK1 (dickkopf Wnt signaling pathway inhibitor 1)
- PNRC1 (proline rich nuclear receptor coactivator 1)
- LETMD1 (LETM1 domain containing 1)
- F13A1 (coagulation factor XIII A chain)
- MIR22HG (MIR22 host gene)
- ITGAV (integrin subunit alpha V)
- TXNIP (thioredoxin interacting protein)
- CLEC3B (C-type lectin domain family 3 member B)
- MAFF (MAF bZIP transcription factor F)
- SYF2 (SYF2 pre-mRNA splicing factor)
- RASGRP1 (RAS guanyl releasing protein 1)
- GCC2 (GRIP and coiled-coil domain containing 2)
- CIRBP (cold inducible RNA binding protein)
- DUSP6 (dual specificity phosphatase 6)
- FGFR2 (fibroblast growth factor receptor 2)
- EFNA1 (ephrin A1)
- PROM1 (prominin 1)
- LOC100272216
- PBXIP1 (PBX homeobox interacting protein 1)
- FABP4 (fatty acid binding protein 4)
- KDM5D (lysine demethylase 5D)

Decreased expression (75):
EIF4EBP1, FEN1, CTPS1, MCM6, PNP, RAD23B, AARS1, RFC2, GINS2, AK4, CDC7, ALDH3A1, GALE, SLC16A3, TUBG1, DHCR24, WWC1, HK2, SNAP25, FABP5, ASNS, CDC45, AK2, CTSZ, PLAC8,
FAS, TK1, NR2F6, ATAD2, HMOX1, CCND3, TNC, SORD, LMNB1, PCNA, TIMELESS, TARS1, CDC6, TIMM8B, CENPU, SLPI, GARS1, CDC25A, RFC4, PEX11A, MCM4, MCM5, POLE2, CDK2, BCAT1,
IFRD2, TACSTD2, NAT1, MTHFD2, MCM3, DDIT4, KCNJ16, HMGCS1, MCM10, LRRC59, WARS1, DTL, METRN, SNRNP25, TYMS, MARS1, NME1, PHGDH, RAB5IF, PSAT1, BNIP3, SQLE, MCM2, YARS1, CCNE2
